HARS1
Homo sapiens, Harmonizome dataset LINCS L1000 CMAP CRISPR Knockout Consensus Signatures

histidyl-tRNA synthetase 1 (NCBI Entrez Gene Database, 3035)

Link: https://ncbi.nlm.nih.gov/gene/3035
Set type: gene perturbation
Association: gene-gene associations by differential expression of gene A following perturbation of gene B
Measurement: gene expression by L1000 assay

Increased expression (250):
NTRK2, S100A8, CCNF, SPINT2, ASNS, PPARG, PDGFA, CA2, AMIGO2, PITX3, CDH1, SERPINA1, CCK, BANK1, BLNK, TRIM29, STEAP1, SERPINB5, VDAC1, SOX9, ENC1, SYNM, DENND2D, JCHAIN, CLC,
PHGDH, S100P, S100A9, RNF128, KRT15, AKR1C3, TM4SF1, LTF, ALOX5, CXADR, MNDA, HMGCS2, SLC38A1, PUF60, BHLHE41, RPS4Y1, MMP12, LY75, LYZ, CIRBP, KRT7, DDIT4, MAP7, SCRG1, XBP1,
PLK1, CD36, VTCN1, NNMT, RAI14, CXCL14, CHI3L1, DSP, PSAT1, SCGB2A2, C1orf115, NPTX2, MLF1, PCNA, AKR1B10, NEDD9, TM4SF4, GALNT3, ALDH5A1, PPP3CA, MSRA, SCPEP1, PCK2, COL11A1, CPA3,
KLK6, CAMK2N1, HMGA1, RAB11FIP2, TP63, CSTA, TOB1, FABP7, EIF1AY, KRT5, CSGALNACT1, PTGDS, VNN1, LCN2, MYOF, DOK5, MME, KLK5, CYTL1, ADIRF, TEX10, NKX3-1, NELL2, SEH1L, F3,
JUP, BZW2, BCL11A, EIF4EBP1, SLC2A5, SLC7A11, PADI2, ELANE, NRGN, KLK7, GJA1, AGTR1, SIK1, TPM2, CYBB, LAGE3, FGFR3, TYMS, TSNAX, LMO3, CX3CR1, MPO, BIRC2, AHR, SH3BGR,
CHAC1, DSE, CST6, C2CD2, SKAP2, CHRM3, ATP11B, MMP7, MYBPC1, LIMCH1, LTBP2, CDKN1B, ZBTB18, FERMT1, SIM2, EN1, GRB7, PLPPR1, EPHB6, ARPC4, AQP3, SMARCA2, PLGRKT, SCUBE2, GREM1,
AKR7A3, SLC4A4, PAK1, LY6H, TENT5C, MAP3K5, FOXG1, GPRC5B, HBD, SMCO4, YBX3, FPR1, IFRD2, KLHL9, ITM2C, CFD, AK5, ATP9A, CCNI, TM7SF3, CSRP3, MRTFB, CHPT1, GSTM3, IKBKE,
FST, UROS, VAMP8, ABCC4, STOML2, CRYBG1, GZMB, MANSC1, SIRT5, KLK10, LYN, ERP29, RAB29, MEF2C, PDGFRA, CTSE, TRPS1, TMEM47, KDM5D, RAB25, ADD3, FBP1, GLDC, WNT5A, KCNN4,
TSPO, PRPF4, PDCD4, TYRP1, TBC1D31, LACTB2, SARS1, TNIK, WWP2, TM9SF3, KRT17, KLK8, PTN, KLF10, ROBO1, TCEA1, ADGRG6, DNAJA3, DPP4, AKR1C1, IMPACT, PTOV1, LORICRIN, CBR3, TECR,
POLE2, TOMM20, SOSTDC1, TM6SF1, ANXA11, ACP3, LZTFL1, POU2AF1, ARNT2, MYL6B, RBM34, MYOM2, PRG2, FCER1A, EPHA4, TCTN2, CSF3R, ZNF204P, FASN, DGKZ, AQP1, MGAM, VCP, ACOX1, TCN1

Decreased expression (250):
HSPA1A, MAN2A1, MEIS1, SERPINB2, NCAM1, MEIS2, IFI27, ALDH1A2, CPM, SPRED2, GLUL, FGF9, BST2, XIC, KLF7, MSX1, HSPB8, SEC62, TGM2, CRABP2, RHOB, ASPN, SELENOP, COL15A1, MBNL2,
RBPMS, OXA1L, LUM, FGG, BCHE, CMAHP, LRRFIP1, ESR1, MCOLN1, MAPK9, PDZD2, TPPP3, TCF12, CEACAM6, CYP2B6, MTUS1, RGS5, MFAP5, IKZF1, TNS1, LAMA2, NEFM, AKAP8, CES1, FOXO1,
HOXB2, IRS1, WFDC2, TCTA, DST, TSPYL5, EIF5B, STC1, RGS16, CA12, POSTN, BAG2, IFI16, CITED2, CLPX, SPEN, TUBB2B, CALCA, MAPK13, AKAP12, SLC39A6, DDIT3, FRS2, PCP4, PEG10,
BEX1, MDM2, VKORC1, ADGRL2, KDM3A, CCN3, PCDH17, CADM1, PUDP, MAML1, HTR2B, MAP3K3, NAA15, EMP1, SOX11, RGCC, CEACAM1, NCK1, PIAS1, ZBTB35, PODXL, SPRY1, BTBD3, ME2, SLIT2,
NNT, RNF167, ID2, INPP4B, KANK2, DYNLL1, KCNK3, ARFIP2, FBN2, TUBB2A, HLA-DPA1, JMJD1C, KCNN2, ABCC10, LRPPRC, RRM2, RPS6KA5, SNAPC1, SV2C, AKAP13, ASRGL1, ZCCHC14, MFNG, P4HA2, HTATIP2,
BAZ2B, CASP2, STK10, ENO2, LAMP3, CYP2A6, SECISBP2L, XAF1, EGFL6, ADIPOR2, AHSA1, CHD9, PLAT, PTGER4, CHKB, STAT6, DIXDC1, AKAP8L, GCH1, CDA, SLC16A1, POLG2, CARD10, PHLPP1, MOAP1,
CLK4, EIF2AK3, USP47, ADAM10, USP9X, JMJD6, ADH1B, ZNF654, FNBP1, PITPNC1, MGLL, CUX1, CPB1, ANP32A, TCERG1, TAX1BP3, PLXDC1, PLOD2, TMCC1, CD84, KTN1, MMP10, ST6GAL1, IFITM2, CDH2,
MLLT11, CCL20, EMC2, BRD2, ZNF281, ABCC5, KPNB1, FOLR1, HAND2-AS1, ABCB1, ERGIC2, ATG12, CHRNA3, TMEM45A, FABP6, HSPA2, PPP4R3A, PBK, ALDH1A1, RBPJ, FGB, SIN3B, DCN, DDX21, SPG11,
BIK, SYNE1, CERS2, DDA1, INPP1, NBPF10, CP, ADAMTSL3, TAGLN, NAV2, KLF6, HOXA11, KRT24, ABCB4, PIK3C2A, PELO, SMAD7, FKBP1B, GALE, SAA4, MYL9, MICAL1, HSD17B6, STK26, FGFBP1,
MEN1, GAB2, TBX2, ITPR1, CDK5R1, PXDN, GOLGA8A, TPP2, MYCBP2, PLEKHA1, STK39, GSE1, DKK1, CELF2, TPD52L2, NKX2-1, ALDH3A2, SORBS1, DMPK, TNFSF10, POLR1D, FADS3, ZNF516, PLEKHO2, DDX18
